Organism: Homo sapiens
Source: Harmonizome dataset LINCS L1000 CMAP Signatures of Differentially Expressed Genes for Small Molecules
Set type: small molecule perturbation
Association: gene-small molecule associations by differential expression of gene following small molecule perturbation
Measurement: gene expression by L1000 assay

Increased expression (30):
- 1060P11.3
- AKR1C3 (aldo-keto reductase family 1 member C3)
- AQP9 (aquaporin 9)
- CLC (Charcot-Leyden crystal galectin)
- CRIP2 (cysteine rich protein 2)
- DDX3Y (DEAD-box helicase 3 Y-linked)
- EIF1AY (eukaryotic translation initiation factor 1A Y-linked)
- GAL (galanin and GMAP prepropeptide)
- GCH1 (GTP cyclohydrolase 1)
- H2AC6 (H2A clustered histone 6)
- H2BC12 (H2B clustered histone 12)
- H2BC12L (H2B clustered histone 12 like)
- H2BC5 (H2B clustered histone 5)
- H2BC8 (H2B clustered histone 8)
- HBB (hemoglobin subunit beta)
- HHEX (hematopoietically expressed homeobox)
- ITM2A (integral membrane protein 2A)
- KDM5D (lysine demethylase 5D)
- LITAF (lipopolysaccharide induced TNF factor)
- MAFB (MAF bZIP transcription factor B)
- MMP9 (matrix metallopeptidase 9)
- MUC5B (mucin 5B, oligomeric mucus/gel-forming)
- PTGER2 (prostaglandin E receptor 2)
- RGS2 (regulator of G protein signaling 2)
- RPL22 (ribosomal protein L22)
- RPS4Y1 (ribosomal protein S4 Y-linked 1)
- S100P (S100 calcium binding protein P)
- SCG2 (secretogranin II)
- SERPINA1 (serpin family A member 1)
- TNFAIP6 (TNF alpha induced protein 6)

Decreased expression (29):
AKAP12, ALDH1A3, AXL, B4GALT5, CCN2, CCND1, CHD7, DHRS2, DKK1, FOSB, FPGS, HBEGF, IGFBP3, LCN2, PRKAR2B, PRSS23, PSIP1, PUM3, RND3, RPS11, S100A7, S100A8, SEMA3C, SMAD3, SRPX,
TCTA, THBS1, TIPARP, ZNF451

Set: BRD-K78930611_-666_A375_6.0_h_10.0_um
